CPC006 HCT116 6H-BRD-K04853698-10.0
Homo sapiens, Enrichr library LINCS L1000 Chem Pert

Set type: genes differentially expressed after treatment with a drug or compound
Resource: https://clue.io/

Up-regulated or higher (154):
ABCA1, ACKR4, ADAMTS8, ADCYAP1, ADH5, APEH, APMAP, APOBEC3A, APOBEC3B, AQP1, ARHGAP33, ARHGAP35, ARHGEF3, ARID5B, ARL6IP4, ASAP2, ASMT, ATOSB, ATP1A1, ATP2B1, ATP5F1D, ATXN10, AURKA, BEX4, BHLHE40,
BTN2A2, C11orf71, CALD1, CCDC59, CCND2, CDK5R1, CDKN2D, CEP164, CERS4, CETN1, CFH, CLCNKB, CLDN7, CNPPD1, COCH, CORIN, CPS1, CPS1-IT1, CTAG2, DCAF11, DCAF8, DDX31, DKK3, DLD, DPYSL4,
DTNA, EDA, EDEM3, EHD2, EMC7, EN1, EPS15, ERBIN, ETF1, FBLN1, FZD3, GFAP, GGA2, GGCX, GM2A, GNS, GTF2H2B, HACL2, HAVCR1, HAX1, HBB, HLA-DRA, HLF, HNRNPA3, HTR3A,
HTR5A, ICOS, IGFBP1, IL17RC, INPP5D, INTS9, IQGAP1, ITCH, ITGB1, KAT8, KAZN, KBTBD2, KCNJ12, KCNK1, KCNS3, KIF5C, LAMP2, LHFPL6, LMO4, LOC100508797, LOC220594, LPCAT4, LSM14A, MAP2K2, MEIS3P1,
MFNG, MLX, MPIG6B, MT1G, MTF2, MTMR7, NABP1, NALF2, NBR1, NCR3, NOP14-AS1, NOX4, NPM1, NPRL3, NRP1, NRXN2, OGFRL1, OXSR1, PDPK1, PEBP1, PHKB, PIGF, PLCE1, PLPBP, PPIL2,
PPP1R17, PPP6R1, PRKCI, PTPRO, QKI, RAD50, SERPINA6, SHTN1, SPAG1, SRCAP, SYK, TBC1D1, TBC1D9, TCF12, TCP10L3, TDRD3, TGFB1, TIMP3, TM4SF1, TMCO1, TMEM230, TRIM13, UBE2C, UBQLN2, VPS26C,
ZWILCH, ZWINT, ZXDB, ZXDC

Down-regulated or lower (77):
ADCK2 ADCY1 ANKRD2 AP3S2 APLNR ARHGAP25 ARIH2 ARL3 ARL4C ARNT2 ASB4 ASGR2 ATP6V1D BCAT2 BCKDHB BID BLCAP BRCA2 CA4 CALR CAPZB CD2BP2 CENPC CEP131 CETN3
CHRNG CLCA2 COL11A2 CREBL2 CRYBB1 CS CYP2E1 DAXX DHRS2 DMAC2 DNAJC4 ELF5 EML3 EPHB1 ESRRA FAM50A FERMT2 FIS1 FOXK2 GABBR1 GABRA6 GIT2 GJB5 GNPDA1 GPR25
H2BC12 H2BC5 HDAC6 HFE HLA-DMA IFRD2 IKBKE LINC01565 MISP MRPS2 NGRN OXCT1 PAK6 PHGDH PIP4K2B PUM2 RAB21 RFX5 SCP2 STAT5B TIMM17B TRIB1 UBE3B ZNF586 ZNF83
ZNF862 ZNF91
